# iopromide-4504

Organism: Homo sapiens
Source: Harmonizome dataset CMAP Signatures of Differentially Expressed Genes for Small Molecules
Set type: small molecule perturbation
Association: gene-small molecule associations by differential expression of gene following small molecule perturbation
Measurement: gene expression by microarray

Increased expression (99):
SMG6, CHRNA2, CUZD1, KLF12, TMC6, ECE1, RND1, BLZF1, EEF2KMT, YPEL1, RBMS2, MMP17, H2AX, JAK2, GFOD3P, SLC4A2, WT1, LRRC15, KCTD14, NRF1, PPP2R5B, CHAT, PTPRU, PADI2, COBLL1,
RAD51B, FAM234B, PLXDC1, RGS12, AGPAT4, RUSF1, CNGA1, CTNS, ARVCF, MT1M, NPRL2, WNT16, SFXN3, TAS2R10, DNAJC4, NOX1, VPS13D, TAF6L, PTPRN2, ENPP2, HDAC7, TLK1, MAPRE3, ZNF44, FBXO21,
ARL3, DDX51, SPPL2B, NPR2, HUWE1, LTB4R, ST7L, OGFR, CLCN5, AKAP11, KLHL22, PTP4A3, DCTN1, TSNAXIP1, BMPR1B, NIPAL2, COL2A1, MLXIP, GADD45B, PDE4DIP, ADGRG1, FLT1, ATF7IP, ID4, NCOR2,
CPZ, RASA3, WSB1, ITGB4, CD79B, GLB1L2, PLEKHF1, PPARD, PDPR, OLFM1, ETS1, HR, TPM3, SNAPC4, ARHGEF10, FBXO11, HOMER3, CCDC93, EDNRB, PIERCE1, KIAA0319L, DOK1, EFNA3, AHSP

Decreased expression (97):
- ACP3 (acid phosphatase 3)
- AGMAT (agmatinase (putative))
- AK5 (adenylate kinase 5)
- ALPK1 (alpha kinase 1)
- ANKRD2 (ankyrin repeat domain 2)
- ARID3B (AT-rich interaction domain 3B)
- ARMCX4 (armadillo repeat containing X-linked 4)
- ATP8B1 (ATPase phospholipid transporting 8B1)
- BMP4 (bone morphogenetic protein 4)
- CCDC106 (coiled-coil domain containing 106)
- CCL27 (C-C motif chemokine ligand 27)
- CCNO (cyclin O)
- CDHR2 (cadherin related family member 2)
- CDK6 (cyclin dependent kinase 6)
- CHRNB1 (cholinergic receptor nicotinic beta 1 subunit)
- CIDEB (cell death inducing DFFA like effector b)
- CLCN6 (Cl-/H+ antiporter 6)
- CNTN1 (contactin 1)
- CRYGC (crystallin gamma C)
- CSF1R (colony stimulating factor 1 receptor)
- CYP17A1 (cytochrome P450 family 17 subfamily A member 1)
- DPF3 (double PHD fingers 3)
- EXOC6B (exocyst complex component 6B)
- FAM120C (family with sequence similarity 120 member C)
- FBXL7 (F-box and leucine rich repeat protein 7)
- GABPB1-IT1 (GABPB1 intronic transcript)
- GABRA2 (gamma-aminobutyric acid type A receptor subunit alpha2)
- GNG4 (G protein subunit gamma 4)
- GPR27 (G protein-coupled receptor 27)
- GSTCD (glutathione S-transferase C-terminal domain containing)
- GTF2A1 (general transcription factor IIA subunit 1)
- GUCY1B2 (guanylate cyclase 1 soluble subunit beta 2 (pseudogene))
- GUSBP3 (GUSB pseudogene 3)
- H1-3 (H1.3 linker histone, cluster member)
- H2BC14 (H2B clustered histone 14)
- H3C1 (H3 clustered histone 1)
- H4C3 (H4 clustered histone 3)
- H4C4 (H4 clustered histone 4)
- HMOX1 (heme oxygenase 1)
- HOXA7 (homeobox A7)
- HOXC5 (homeobox C5)
- HPN (hepsin)
- IL12A (interleukin 12A)
- IL36A (interleukin 36 alpha)
- KIRREL1 (kirre like nephrin family adhesion molecule 1)
- KLF3 (KLF transcription factor 3)
- KRT86 (keratin 86)
- LIMD2 (LIM domain containing 2)
- LOC729164
- LTC4S (leukotriene C4 synthase)
- LY86 (lymphocyte antigen 86)
- MAGI1 (membrane associated guanylate kinase, WW and PDZ domain containing 1)
- MGC12488
- MLC1 (modulator of VRAC current 1)
- MRNIP (MRN complex interacting protein)
- NNAT (neuronatin)
- NPFFR1 (neuropeptide FF receptor 1)
- NPHS2 (NPHS2 stomatin family member, podocin)
- NPIPB15 (nuclear pore complex interacting protein family member B15)
- NT5M (5',3'-nucleotidase, mitochondrial)
- OVGP1 (oviductal glycoprotein 1)
- PACC1 (proton activated chloride channel 1)
- PICK1 (protein interacting with PRKCA 1)
- PID1 (phosphotyrosine interaction domain containing 1)
- PLPPR1 (phospholipid phosphatase related 1)
- PODNL1 (podocan like 1)
- PPP1R17 (protein phosphatase 1 regulatory subunit 17)
- PRR14L (proline rich 14 like)
- RIBC2 (RIB43A domain with coiled-coils 2)
- RNF122 (ring finger protein 122)
- RNF43 (ring finger protein 43)
- RPL13P5 (ribosomal protein L13 pseudogene 5)
- RPL23AP32 (ribosomal protein L23a pseudogene 32)
- RPRM (reprimo, TP53 dependent G2 arrest mediator homolog)
- RTL10 (retrotransposon Gag like 10)
- SAYSD1 (SAYSVFN motif domain containing 1)
- SCN1B (sodium voltage-gated channel beta subunit 1)
- SCUBE3 (signal peptide, CUB domain and EGF like domain containing 3)
- SLC22A14 (solute carrier family 22 member 14)
- SLN (sarcolipin)
- SND1-IT1 (SND1 intronic transcript 1)
- SNPH (syntaphilin)
- SOSTDC1 (sclerostin domain containing 1)
- SUZ12P1 (SUZ12 pseudogene 1)
- SYNGR3 (synaptogyrin 3)
- TAOK1 (TAO kinase 1)
- TEAD1 (TEA domain transcription factor 1)
- TENT5C (terminal nucleotidyltransferase 5C)
- TESPA1 (thymocyte expressed, positive selection associated 1)
- TMEM8B (transmembrane protein 8B)
- VEZT (vezatin, adherens junctions transmembrane protein)
- XDH (xanthine dehydrogenase)
- ZFHX2 (zinc finger homeobox 2)
- ZNF639 (zinc finger protein 639)
- ZNF671 (zinc finger protein 671)
- ZNF76 (zinc finger protein 76)
- ZNF778 (zinc finger protein 778)
